Experiment: SNAI1 KO MOUSE GSE53107 CREEDSID GENE 1448 UP
Species: Mus musculus (genes given as human orthologs)
Database: ChEA3 benchmark signatures
Content: genes that go up after a single transcription factor is knocked out, knocked down or overexpressed (GEO study)

Genes (331):
LAMTOR4, ARHGDIA, LDB1, NUPR1, CRABP2, USP5, PEMT, CHD4, PCBP4, FKBP8, TMEM9, ATIC, TST, DANCR, MRPL4, VAMP8, GAP43, SESN2, JUNB, SMG7, MYBBP1A, PFDN1, RABAC1, OVCA2, KIF5B,
XPNPEP3, CCDC59, GPS2, RNF5, PPDPF, CLDN4, MRPS21, ACIN1, HMOX1, RRP9, PFKL, CDC34, FLNA, APOC1, NUDT8, PPP1R15A, SART3, PPP5C, PI4K2A, GNGT2, TRMT112, NT5DC2, STAP2, SIGMAR1, SMTN,
RRAS, FAM222B, CORO1B, ZNHIT1, CSNK1G2, PGAP2, HADHA, ARID1A, ZC3H13, UCHL1, PDAP1, ADGRL1, HSP90AB1, MRPL27, EXOSC5, VAC14, FUOM, SMN1, GET3, CTXN1, TXNDC12, COPE, NCLN, BCAM, GAPDH,
GNPTG, FGF17, LSM2, DPP9, PIMREG, DOHH, MDK, SAMD1, PMM1, CYTH2, HRAS, ENKD1, NABP2, SRRM2, CUTA, RIF1, FDX2, PCGF1, ELOF1, TMEM97, SBNO1, TMC4, SNTA1, CARM1, TRH,
AKT1S1, CFL1, LIN37, METTL1, ACTB, COX6B2, BCAT2, CDKN1A, ISYNA1, MYL6, LGALS9, GNA15, SEC31A, MLF2, SLC4A2, VAT1, APOE, DRAP1, MYL9, AAAS, PKM, UTF1, POLR1H, POU5F1, PTPN21,
AGO2, CXXC5, MID1IP1, PCDH1, TMEM234, CSNK2B, ALG3, UBE2O, SMC2, SNHG12, GIT1, VPS72, CCL2, BSG, ERGIC3, PIM2, GIPC1, TOMM40, KAT2A, BHLHE40, TIMELESS, PRMT5, FXR2, FLOT2, PHF12,
ZBTB12, DDX41, CENPE, NR1H2, PPP4C, NANOG, MED27, CTCF, RUVBL2, BTG2, UBQLN4, CLDN6, IRS2, CAPNS1, ACTN4, TGIF1, MEA1, SLC29A1, NUBP1, GNG3, SARS2, PLTP, ZC3H18, RPP25, RALBP1,
PFN1, CD99, TXN2, VARS1, CLYBL, NME4, MPST, CAPZB, SLC16A3, EIF5A, MACROH2A1, FKBP2, B2M, IFITM2, HSPBP1, NNAT, ATP6V1F, IGFBP2, BRD2, SWI5, TPGS1, MBD3, WBP2, SFN, MTA2,
ESF1, PPM1J, BCL7B, DEAF1, CST3, MYL11, GIGYF1, CRIP2, BPTF, PEX14, STARD10, RAB4B, PHLDA1, PIM1, TEAD2, TTC1, RBM38, PLA2G1B, TCOF1, GAN, PSME2, OTUB1, COMMD4, MALAT1, USP10,
PALM2AKAP2, CENPM, PPP1R14A, POLD2, JOSD2, FPGS, TRIM71, PPP6R1, SPEN, PRAF2, GABARAP, EEFSEC, ATP6V0B, SNRPN, ALPL, RAB25, TECR, DYNLRB1, LTBP4, PSMB7, KLF5, CLCN2, UBE2M, BANF1, CITED1,
GLRX, IFITM3, TRAPPC1, VPS25, ASCC1, SRM, KRT8, LRP6, MRPL36, GRB7, SLC75A1, SSR2, CD68, AP1S1, PTK7, RND2, S100A11, CRABP1, DEF6, TSLIG3C, ARHGDIB, UPF1, AIP, MMP17, NDUFAF2,
RALGDS, PLD3, NOP2, PHPT1, CACNB3, H2BC13, NDUFA3, KHSRP, PPP1R11, GSTM2, NLE1, SMARCA4, PPP1R35, WBP1, LY6E, NFKBID, GTSE1, SMARCC1, SNORD104, POLD4, EXOC3L1, BAG6, MPV17L2, RNF167, HCFC1,
CYB5R3, UBE2C, RAD23A, WDR83OS, SHB, ACVR2B, SLC1A5, CNPY3, FRMD8, CRIP1, CAD, UBN1, APLP1, MCEE, RRP1, CSRP1, SELENOW, RNF208, SQSTM1, ZMAT5, TCF3, ZCCHC3, TLE5, DAB2IP, GNAI2,
CYBA, TFPT, PLEKHJ1, INA, FASTK, BRD4
